Gene list: BRD-A62182663_YK 4-279_HA1E_24.0_h_10.0_um
Species: Homo sapiens
Database: Harmonizome dataset LINCS L1000 CMAP Signatures of Differentially Expressed Genes for Small Molecules
Set type: small molecule perturbation
Association: gene-small molecule associations by differential expression of gene following small molecule perturbation
Measurement: gene expression by L1000 assay

Increased expression (57):
- FCGBP (Fc gamma binding protein)
- PLA2G2A (phospholipase A2 group IIA)
- SPRY4 (sprouty RTK signaling antagonist 4)
- IL1B (interleukin 1 beta)
- DDX17 (DEAD-box helicase 17)
- H2AC6 (H2A clustered histone 6)
- CHI3L1 (chitinase 3 like 1)
- CLGN (calmegin)
- CD163 (CD163 molecule)
- S100A12 (S100 calcium binding protein A12)
- H2BC6 (H2B clustered histone 6)
- DUSP6 (dual specificity phosphatase 6)
- PNMA8A (PNMA family member 8A)
- FABP4 (fatty acid binding protein 4)
- MYH11 (myosin heavy chain 11)
- MAN1C1 (mannosidase alpha class 1C member 1)
- CXCL3 (C-X-C motif chemokine ligand 3)
- IRS2 (insulin receptor substrate 2)
- PHLDA1 (pleckstrin homology like domain family A member 1)
- CHGB (chromogranin B)
- NEBL (nebulette)
- PCDH9 (protocadherin 9)
- CLDN3 (claudin 3)
- HIPK1 (homeodomain interacting protein kinase 1)
- SLA (Src like adaptor)
- RAPGEF5 (Rap guanine nucleotide exchange factor 5)
- H2BC12L (H2B clustered histone 12 like)
- 1060P11.3
- TMEM158 (transmembrane protein 158)
- ETS2 (ETS proto-oncogene 2, transcription factor)
- LAPTM5 (lysosomal protein transmembrane 5)
- H2BC7 (H2B clustered histone 7)
- H2BC12 (H2B clustered histone 12)
- CD36 (CD36 molecule (CD36 blood group))
- SH2B3 (SH2B adaptor protein 3)
- NT5E (5'-nucleotidase ecto)
- PTPRC (protein tyrosine phosphatase receptor type C)
- NELL2 (neural EGFL like 2)
- SLC39A8 (solute carrier family 39 member 8)
- SPRY2 (sprouty RTK signaling antagonist 2)
- AGTR1 (angiotensin II receptor type 1)
- H2BC9 (H2B clustered histone 9)
- GAL (galanin and GMAP prepropeptide)
- H2BC5 (H2B clustered histone 5)
- G0S2 (G0/G1 switch 2)
- CCND1 (cyclin D1)
- HMOX1 (heme oxygenase 1)
- PLVAP (plasmalemma vesicle associated protein)
- DNMT3A (DNA methyltransferase 3 alpha)
- H1-2 (H1.2 linker histone, cluster member)
- MMP9 (matrix metallopeptidase 9)
- MMP3 (matrix metallopeptidase 3)
- EREG (epiregulin)
- KCNJ2 (potassium inwardly rectifying channel subfamily J member 2)
- SCGB2A1 (secretoglobin family 2A member 1)
- MUC2 (mucin 2, oligomeric mucus/gel-forming)
- FOSL1 (FOS like 1, AP-1 transcription factor subunit)

Decreased expression (85):
- P4HA2 (prolyl 4-hydroxylase subunit alpha 2)
- TUFT1 (tuftelin 1)
- NEDD9 (neural precursor cell expressed, developmentally down-regulated 9)
- SRP54 (signal recognition particle 54)
- CCL2 (C-C motif chemokine ligand 2)
- PLOD2 (procollagen-lysine,2-oxoglutarate 5-dioxygenase 2)
- SLC47A1 (solute carrier family 47 member 1)
- ADAM12 (ADAM metallopeptidase domain 12)
- SCD (stearoyl-CoA desaturase)
- IDH2 (isocitrate dehydrogenase (NADP(+)) 2)
- MATN2 (matrilin 2)
- COL5A1 (collagen type V alpha 1 chain)
- MSMO1 (methylsterol monooxygenase 1)
- CFI (complement factor I)
- NREP (neuronal regeneration related protein)
- LRRC17 (leucine rich repeat containing 17)
- CALR (calreticulin)
- CRISPLD2 (cysteine rich secretory protein LCCL domain containing 2)
- KCNJ16 (potassium inwardly rectifying channel subfamily J member 16)
- SLC1A1 (solute carrier family 1 member 1)
- NIBAN1 (niban apoptosis regulator 1)
- P3H2 (prolyl 3-hydroxylase 2)
- ACSL4 (acyl-CoA synthetase long chain family member 4)
- SQLE (squalene epoxidase)
- GATM (glycine amidinotransferase)
- BHLHE40 (basic helix-loop-helix family member e40)
- GADD45B (growth arrest and DNA damage inducible beta)
- KDELR3 (KDEL endoplasmic reticulum protein retention receptor 3)
- CD59 (CD59 molecule (CD59 blood group))
- ROBO1 (roundabout guidance receptor 1)
- MDFIC (MyoD family inhibitor domain containing)
- CEMIP (cell migration inducing hyaluronidase 1)
- WNT5A (Wnt family member 5A)
- NPR3 (natriuretic peptide receptor 3)
- FABP7 (fatty acid binding protein 7)
- ARMCX6 (armadillo repeat containing X-linked 6)
- SULT1C2 (sulfotransferase family 1C member 2)
- RSU1 (Ras suppressor protein 1)
- DBI (diazepam binding inhibitor, acyl-CoA binding protein)
- EPHA3 (EPH receptor A3)
- EMP2 (epithelial membrane protein 2)
- NXT2 (nuclear transport factor 2 like export factor 2)
- DAPK1 (death associated protein kinase 1)
- GLIPR1 (GLI pathogenesis related 1)
- TXNDC9 (thioredoxin domain containing 9)
- CYB5A (cytochrome b5 type A)
- ALDH2 (aldehyde dehydrogenase 2 family member)
- ATP6V0E1 (ATPase H+ transporting V0 subunit e1)
- GPRC5A (G protein-coupled receptor class C group 5 member A)
- P4HA1 (prolyl 4-hydroxylase subunit alpha 1)
- NFKBIA (NFKB inhibitor alpha)
- LOX (lysyl oxidase)
- NNMT (nicotinamide N-methyltransferase)
- NUSAP1 (nucleolar and spindle associated protein 1)
- PLAGL1 (PLAG1 like zinc finger 1)
- EGF (epidermal growth factor)
- IMPA2 (inositol monophosphatase 2)
- ATP2B4 (ATPase plasma membrane Ca2+ transporting 4)
- MLLT11 (MLLT11 transcription factor 7 cofactor)
- PDZK1IP1 (PDZK1 interacting protein 1)
- CDH2 (cadherin 2)
- TNFSF10 (TNF superfamily member 10)
- UBE2A (ubiquitin conjugating enzyme E2 A)
- BNIP3 (BCL2 interacting protein 3)
- DEFB1 (defensin beta 1)
- HLA-A (major histocompatibility complex, class I, A)
- IDI1 (isopentenyl-diphosphate delta isomerase 1)
- HMGCS1 (3-hydroxy-3-methylglutaryl-CoA synthase 1)
- AKR1B10 (aldo-keto reductase family 1 member B10)
- TMEM255A (transmembrane protein 255A)
- DHCR7 (7-dehydrocholesterol reductase)
- TMEM45A (transmembrane protein 45A)
- GTF2A2 (general transcription factor IIA subunit 2)
- TPM4 (tropomyosin 4)
- PGM1 (phosphoglucomutase 1)
- OSMR (oncostatin M receptor)
- TRIM16 (tripartite motif containing 16)
- GSTA4 (glutathione S-transferase alpha 4)
- CD58 (CD58 molecule)
- AK4 (adenylate kinase 4)
- LMCD1 (LIM and cysteine rich domains 1)
- IGFBP3 (insulin like growth factor binding protein 3)
- RNASE4 (ribonuclease A family member 4)
- UGP2 (UDP-glucose pyrophosphorylase 2)
- TAGLN2 (transgelin 2)
